Organism: Homo sapiens
Source: Enrichr library LINCS L1000 Chem Pert
Set type: genes differentially expressed after treatment with a drug or compound
Resource: https://clue.io/

Up-regulated or higher (62):
ABI2, ALMS1, ANXA2P1, ANXA2P2, ASCL1, ASRGL1, CAMK2B, CBLL1, CDH3, CEP76, CLEC16A, CYLD, DBH, DLD, DRD2, DUSP6, DYNC2LI1, EBP, EI24, ENTREP3, EPS15, EPS8L1, FBXO24, FBXO9, FOXM1,
FRMPD1, GALNT10, GAPDH, GAR1, GRID2, HNRNPA3, IDUA, IGHM, INF2, ING1, ITGA8, JMJD7, JUN, KCNJ5, KCNQ2, L1CAM, LMO4, MAMLD1, MFNG, MVB12B, NALF2, NPHP4, NQO2, NR0B2, OGT,
PEBP1, PGAM1, PKLR, POU4F3, PTMA, SLC27A3, TBC1D1, TM4SF1, TRIM13, WNT7A, WSB2, ZNF329

Down-regulated or lower (55):
ARHGAP35, PKP1, BTBD7, BZW1, GATA1, DSCR4, HTR3A, PSMC6, CPNE6, GM2A, NMT1, ASAP3, GMIP, CACNB1, PAFAH1B3, COL8A1, ADCK2, SATB1, DENND3, DHRS2, EGFR, LDAH, CIB2, CAPN1, PCMT1,
EED, ARID1A, PTPRC, CNOT4, DAXX, CD164, ZC3H7B, NOS3, ARFRP1, ZNF83, ZNF821, TGFB1, ABHD5, DPYD, PDPK1, PTGS1, ACKR4, CEP57, ATP5PB, DEPDC5, HHEX, GOLPH3, APOA1, BABAM2, ANKRD36BP2,
GAPVD1, AQP1, PTK2B, PVRIG, FOLH1

Set: CPC003 HCC515 24H-ivermectin-10.0
